Organism: Homo sapiens
Source: KnockTF
Method: differential expression after knockdown or knockout of a transcription factor or cofactor; direction is not given

Most changed genes, in the source's order (500):
ZNF385D, ARHGEF15, FRY, C1orf21, LPP, LRRC49, TMEM63C, ITGA11, SLC5A12, DPYSL3, DOCK5, RTL9, COL5A1, STAB2, FMN1, CAMK2D, CNTN2, ANKRD44, HOXA3, NHSL1, CAMK2B, ASB2, SLC30A2, LOXL1, PTPN14,
ADAP2, MSR1, PLEKHG3, ARMCX4, LOC388242, PCNX2, SPOCK1, COL4A6, DAAM2, COL4A3, DRD2, ANGPTL6, KCNMA1, MAN1C1, ABCC8, TDRD9, PRAM1, ABCC13, STK32A, SPTBN5, A1CF, TMEM184A, MFAP4, TNC, CNIH2,
ANKAR, PLCXD2, ALDH8A1, GAS2, ATP8A1, LEFTY2, TPRXL, KCNH3, SIRPB2, EMX2OS, CD200R1, NPAS2, TMEM132A, BMP4, ABCA4, PLS3, RASGRF1, ZFHX2, LRRC32, ARTN, PTPRZ1, GATA3, SYCE1, HES2, ALOXE3,
SFTPB, TRPM3, NKD1, AVPR2, CXADR, SH3BP4, MGLL, CSF1R, RGPD8, PRPS1L1, LTF, ADAMTS9, TM6SF2, GRHL3, SGCB, VWF, SEMA3E, DNAH6, VNN2, PLA2G2C, CASP14, DUSP6, CX3CR1, PDE7B, MIP,
LOC100129138, ZNF750, LRRTM2, EVPL, FBXO16, FOXD1, SLC6A4, OR2A20P, SAMD9L, CHRNA3, CLCN4, TGFB2, TEX28, APP, ATAD3C, ZBTB32, SIM2, KLHL33, CGN, C1QTNF9B, MB, TMEM232, CACNA1C, GNGT1, TIGD4,
TEX56P, PRR5L, PRUNE2, ATP2C2, CORIN, USHBP1, GLDN, IGSF22, ARHGEF37, IL5RA, TDO2, ATP2B3, SIDT1, PMEPA1, DAB2IP, NTN5, ANKRD53, TRIM55, KLK4, LOC440173, DLGAP3, KMO, DOCK10, GRIP2, CATSPERT,
MYRF-AS1, RPS6KA2, KCNMB2, HR, FSCN2, TMPRSS3, CEND1, NPM2, HPCA, FPGT-TNNI3K, GCNT1, KLRK1, PIWIL2, ADAP1, RPL21P28, MASP1, SIGLEC15, SLC4A9, MYT1, C17orf107, SOX7, AGAP2, ODAD3, MMP9, NKX3-1,
DNAH7, C2orf80, SMIM43, WNT16, VCAN, CD200R1L, KCNMB4, LRFN3, UGT1A6, LRRK2, HHAT, KCNK2, NR4A3, KRTAP5-1, POU5F2, HSD17B14, CYP1A1, FREM1, KIF5C, CIMAP1A, GPR179, HMCN1, FBLN2, PCSK1N, IGFBP3,
ZNF516, RHBDL3, MARVELD2, RNF135, ETNK2, FAM106A, HBB, IL1R2, ST3GAL6, DCT, HEATR4, ANGPTL3, ADARB2, SCAMP5, TBC1D26, SGK2, PPL, LCN12, PPP2R2C, PLCB4, MTNR1A, HDAC9, CYP26B1, CLEC4M, MAGED4,
ZIC4, RPA4, FLJ45079, ADAM11, ASCL1, LRFN5, FSD2, PCDHGA3, DSG1, GPD1, EPHA1, SERPINB8, HHIPL2, HOXD8, PALLD, ROBO1, WFS1, ANGPT2, H2AC16, SEC16B, NKD2, NPY1R, ATP8B4, SCN8A, TFF1,
HAL, IQCF3, GHR, PADI4, PKHD1L1, BOLL, CACNA1H, CASC2, CFAP299, GRM8, TNFSF13B, KIR3DX1, ANGPTL1, DCLK1, NLRP12, SLC26A7, HIPK4, MMP10, KLHDC7A, TSPAN6, RRN3P2, EN2, TIPE3, KCNH8, PRSS45P,
ZNF488, HSD17B2, DSP, WDFY4, STEAP2, S1PR3, RRAGD, EBI3, KLF12, VASH2, EIF5AL1, MAML3, PAPPA2, H3C7, FST, CARMIL1, LIAT1, ATP8A2, RIN3, TEX14, ALS2CL, LGR6, PPP1R3C, LILRB3, ESRP1,
DSC1, CAPN11, ZNF415, SLC26A4, FREY1, ITK, GIMAP6, DYDC2, STRA6, B3GNT3, TREX2, ZP1, RGS9, INMT-MINDY4, NPDC1, THSD1, LPO, RIPK3, CIMAP1B, STYK1, MUC12, KIF25, DLGAP1, SEMA3G, FGF1,
CNGA3, ADAMTS16, TMEM221, PCDHGA9, PCDHGA11, CHRNA2, LOX, SIPA1L2, SCN7A, NUP210L, NLRP14, GDF9, CHRNG, NEDD9, TMEM204, OXCT2, PLEKHG6, LY86-AS1, PRSS30P, CYTL1, CPA4, ASB5, FBLIM1, HPSE, PRSS36,
TRIM29, ZNF546, FABP5P3, JAM2, LGALS13, ARMC3, RASL10A, GNAT2, SPDYA, ATP10D, CYP17A1, HMGA2, RAG2, C11orf42, COL23A1, MACROH2A2, ACTC1, PIPSL, RUNDC3A, LTBP2, CCDC144BP, FRMPD2, LAMB4, LOC100128164, CLCNKA,
ABCC9, PGAP1, HNF1A, APOA4, ALCAM, KRT2, CHRNB2, ADCY9, C9orf43, BCL2A1, GSTM1, SERPINE2, SLC49A3, ZG16B, PEX39, TNNC1, CLEC4A, CLDN20, GATA6, ANKRD20A4P, MYOT, KRT13, TLR8, MFAP3L, ALPL,
GALR2, GRAMD1B, EPB42, SRPK3, ZNF880, RXFP4, THAP2, ZBTB20, ACTA2, CACNA1G, SLC4A8, LAMA3, EPB41L3, PCSK5, SEC14L5, JPH1, TPO, DNAI1, KCNC1, BARX1, CHIT1, MTTP, TUBA3E, LMOD3, IGFN1,
F2RL1, SYNPO2L, SCARA5, FUT3, SUSD5, KCNJ10, PCLO, DNM1P35, TSNAXIP1, UPK1B, PRKCG, USP6, SHISAL1, MYOZ1, KCND2, CCDC85A, FNDC7, CACNA1B, DCST1, CDYL2, LDB2, KBTBD11, CARMIL3, PAPOLB, LOC730102,
RTL1, ESR1, ZFR2, KCNT1, SOX4, EPHB2, MYO1G, PLEKHG5, LGALS4, CLDN22, FAM53A, ABCA13, CLIP4, AHNAK2, COL1A1, YWHAH-AS1, ABCC6P1, GPR61, FGF8, GHRL, CSRP3, PRKD1, FAM86B2, LYNX1, CHST7,
LMOD2, FAM78B, TIE1, EMX1, TEKT5, ABLIM1, FAM151B, PLPP1, CES1P1, B4GALT6, FAM50B, HPGDS, FSIP1, HTR7P1, TNFRSF25, CIMIP2B, ACSM2B, TMIE, LHB, TSPAN10, SLC6A13, ANKRD24, TRAF3IP3, GRIN3B, CHD5

Perturbed factor: BHLHE40 (DataSet_02_186)
